# CPC014 VCAP 24H-BRD-K24859147-10.0

Organism: Homo sapiens
Source: Enrichr library LINCS L1000 Chem Pert
Set type: genes differentially expressed after treatment with a drug or compound
Resource: https://clue.io/

Up-regulated or higher (16):
- AKT1 (AKT serine/threonine kinase 1)
- ATP8A1 (ATPase phospholipid transporting 8A1)
- CCDC22 (CCC complex scaffolding subunit CCDC22)
- CCNA2 (cyclin A2)
- CDKN2D (cyclin dependent kinase inhibitor 2D)
- CLEC16A (C-type lectin domain containing 16A)
- DCAF11 (DDB1 and CUL4 associated factor 11)
- EGOT (eosinophil granule ontogeny transcript)
- ELAVL1 (ELAV like RNA binding protein 1)
- HEMK1 (HemK methyltransferase 1, mitochondrial release factors N(5)-glutamine)
- HTR5A (5-hydroxytryptamine receptor 5A)
- IER3 (immediate early response 3)
- LHCGR (luteinizing hormone/choriogonadotropin receptor)
- MTMR7 (myotubularin related protein 7)
- PPIL2 (peptidylprolyl isomerase like 2)
- ZNF132 (zinc finger protein 132)

Down-regulated or lower (33):
- ZSCAN12 (zinc finger and SCAN domain containing 12)
- ANKRD36BP2 (ankyrin repeat domain 36B pseudogene 2)
- GRK3 (G protein-coupled receptor kinase 3)
- ACSL5 (acyl-CoA synthetase long chain family member 5)
- SMNDC1 (survival motor neuron domain containing 1)
- ZNF79 (zinc finger protein 79)
- ATG12 (autophagy related 12)
- BTN3A1 (butyrophilin subfamily 3 member A1)
- ZNHIT2 (zinc finger HIT-type containing 2)
- ZNF783 (zinc finger protein 783)
- MYL9 (myosin light chain 9)
- BAD (BCL2 associated agonist of cell death)
- PRKACA (protein kinase cAMP-activated catalytic subunit alpha)
- OXCT1 (3-oxoacid CoA-transferase 1)
- CCNC (cyclin C)
- TIMM17B (translocase of inner mitochondrial membrane 17B)
- CDKL5 (cyclin dependent kinase like 5)
- DICER1 (dicer 1, ribonuclease III)
- ZNHIT3 (zinc finger HIT-type containing 3)
- CNIH1 (cornichon family member 1)
- HGF (hepatocyte growth factor)
- ZNF787 (zinc finger protein 787)
- NPRL3 (NPR3 like, GATOR1 complex subunit)
- STAT5B (signal transducer and activator of transcription 5B)
- JADE2 (jade family PHD finger 2)
- DAXX (death domain associated protein)
- CTTN (cortactin)
- CHIC2 (cysteine rich hydrophobic domain 2)
- ICA1 (islet cell autoantigen 1)
- CR2 (complement C3d receptor 2)
- CBLB (Cbl proto-oncogene B)
- P4HA2 (prolyl 4-hydroxylase subunit alpha 2)
- ZNHIT6 (zinc finger HIT-type containing 6)
